GSE100316_7_v_6_mtor_mouse
Mus musculus (genes given as human orthologs), Harmonizome dataset RummaGEO Gene Perturbation Signatures

lung inflammatory dcs wt /variation wild type littermate house dust mite (hdm) treated d17 hdm vs lung steady state ko /variation mtor {delta}apc alveolar macrophage mtor{delta}apc (RummaGEO, )

Study: GSE100316
Link: https://rummageo.com/term-search?q=GSE100316
Set type: gene perturbation
Association: gene-gene perturbation associations by differential expression of genes across RNA-seq samples from NCBI GEO
Measurement: gene expression by RNA-seq

Increased expression (718):
ABCG1, ABCG2, ABHD17C, ABHD3, ABLIM2, ACAA1, ACAP1, ACSS1, ACTN1, ACTR6, ADAM22, ADD1, ADD3, ADGRA3, ADGRL2, ADIPOR1, ADIPOR2, ADISSP, ADK, ADRA2C, AFAP1, AFF4, AGAP1, AGFG1, AGMO,
AGPAT3, AKAP13, AKAP5, ALG9, AMPD3, ANGPTL4, ANXA5, APBB1IP, APLP2, APOC1, ARHGAP5, ARHGEF3, ARHGEF40, ARL11, ARL13B, ARL6IP1, ARPC2, ARPIN, ARRDC4, ARSG, ASH2L, ASPH, ATE1, ATG4C, ATP10A,
ATP11B, ATP1B3, ATPAF1, ATXN1, ATXN10, B3GNT3, BAG5, BAZ1A, BBX, BCKDHB, BCL2L1, BCL7B, BEND6, BKGD, BMI1, BNIP3, BSN, BST1, BZW2, C1QL2, C1QTNF12, C2CD5, C5AR1, C5AR2, CALCOCO1,
CALCRL, CAMK2D, CAPN15, CARM1, CASP8, CAV2, CBFB, CBX3, CBX7, CCBE1, CCDC146, CCDC85B, CCL21, CCN3, CCND2, CCNI, CCPG1, CD164, CD200, CD24, CD274, CD302, CD33, CD36, CD47,
CD81, CD82, CD9, CDC42BPA, CDC42EP2, CDC42EP3, CDC42EP5, CDC50B, CDK14, CDKL2, CDON, CEBPB, CEP120, CEP68, CEP70, CFAP298, CHAMP1, CHIC2, CHN1, CHP1, CHST15, CIDEB, CIDEC, CLEC4D, CLMB,
CNKSR3, CNNM3, CNOT7, COA8, COLGALT1, COQ5, COQ8A, CORO6, CPEB1, CPED1, CREBL2, CRMP1, CRTAM, CSNK1E, CSTPP1, CTNNA1, CTSF, CTTNBP2NL, CTU1, CXCR2, CXCR6, CYB561A3, CYP26B1, CYTH3, DAG1,
DAPK1, DCUN1D3, DDAH1, DDX46, DEDD2, DENND3, DENND6B, DGAT2, DGKA, DHX15, DIP2C, DIPK1A, DMD, DNAAF9, DNAI2, DNAJC5, DNAJC7, DNTTIP2, DOK3, DPY30, DRC2, DST, DSTN, DTNB, DUSP6,
DYSF, ECH1, ECHDC3, EEF2K, EEIG2, EEPD1, EHBP1, EIF2B3, EIF4B, ELL, ELMO1, ELOVL5, EMC1, ENC1, ENPP4, EPAS1, EPC2, ERCC6, ERMP1, ERO1B, ESYT2, ETV1, FABP1, FABP7, FAM107B,
FAM120B, FAM171A1, FAM181B, FAM221A, FAM3C, FAM89A, FBLIM1, FBXL14, FBXL20, FBXO30, FBXO32, FCGRT, FER, FGF1, FILIP1L, FIP1L1, FKBP11, FLVCR2, FOXK1, FRK, FRMD4A, FSTL1, FTH1, FUCA1, FYCO1,
FZD7, GABPB1, GALNT3, GCLC, GGTA1, GID4, GINM1, GJB3, GK5, GKAP1, GLIPR2, GLUL, GMCL1, GNAQ, GNL3L, GPAT3, GPCPD1, GPR137B, GPR156, GPRASP3, GPRC5C, GRAMD1B, GSAP, GSR, GTF2H4,
GUCA1B, HACD2, HBP1, HCAR2, HCN4, HDAC11, HHEX, HIBCH, HIC2, HILPDA, HMGA1, HMGB1, HMGCL, HMGN2, HPRT1, HSD17B4, HYAL2, ID1, ID3, IFFO1, IGF2BP2, IGF2BP3, IL16, IL17A, IL18,
IL1RAP, ILF2, ILKAP, IMPDH1, INHBA, IQGAP1, IQSEC1, ITGAD, ITGB1, ITPR2, ITPRIPL2, IVNS1ABP, JADE2, JAG1, JMJD1C, JMY, KANSL1, KAT6B, KAZALD1, KAZN, KCNE3, KCNN3, KDM5A, KHK, KIF13A,
KIF23, KIFAP3, KLF10, KLF13, KLHL25, KLHL5, KMT5B, KRT19, LAPTM4B, LAPTM5, LARP4B, LAS1L, LCOR, LCP1, LEO1, LEPR, LGALS4, LIMA1, LIMS2, LIPH, LIX1, LMO4, LONP2, LPCAT3, LPIN1,
LPL, LRIF1, LRP12, LRRC27, LRRC58, LRRC75A, LRRFIP1, LRRFIP2, LSR, LTC4S, LYRM4, LZTS2, LZTS3, MACROD1, MAGEE1, MAMDC2, MAN2C1, MAP1B, MAP1LC3B, MAP6, MAPK1, MAPK3, MAPRE3, MARCHF4, MARCO,
MARVELD1, MARVELD2, MATN2, MBOAT7, MCAM, MCOLN3, MCTP1, ME2, MED19, MED22, MERTK, METTL15, MGA, MGST2, MICAL1, MICAL3, MICU3, MKX, MLPH, MMP8, MPC2, MPP1, MREG, MSRA, MTDH,
MTHFD2L, MXI1, MYC, MYCBP2, MYH9, MYLIP, MYO9A, NANOS1, NAP1L1, NAV2, NCEH1, NCOA4, NCOR1, NDN, NEDD9, NEK6, NET1, NF1, NFS1, NGLY1, NHSL3, NIBAN1, NINL, NIPAL3, NLRC4,
NR3C1, NRIP1, NRN1, NSMCE4A, NT5DC1, NT5E, NUDT12, NUMA1, NXT2, OAF, OGFOD3, OLR1, OPLAH, OSBPL9, OTUD7B, OVOL1, P2RY13, P2RY14, P2RY2, PACSIN3, PAFAH1B3, PAG1, PAIP2B, PAK1IP1, PANK2,
PARD3, PARVG, PATJ, PATL1, PBX1, PCED1B, PCGF6, PCNP, PCYOX1, PDE3B, PDK1, PELI1, PER2, PERP, PEX13, PGAP3, PGRMC1, PHF3, PIANP, PIGS, PIK3AP1, PIK3CG, PITHD1, PKDCC, PLA2G15,
PLAUR, PLCB1, PLCB2, PLCB4, PLCG1, PLD2, PLD6, PLEKHB2, PLEKHG1, PLIN2, PLK4, PLSCR4, PMS1, PNPLA2, PNPLA5, PNPLA7, PNPLA8, POLR1A, POLR2A, POLR2C, PPARG, PPM1A, PPP1R11, PPP1R12B, PPP1R2,
PPP1R9A, PPP2CB, PPT2, PRAG1, PRKAR2B, PRKCH, PRMT2, PROM1, PROSER2, PRPF18, PRR35, PRXL2A, PSEN2, PTBP3, PTGES, PTK2B, PTPN12, PUM1, PWWP3A, PYGL, QSOX1, R3HCC1, RAB29, RAB32, RAB34,
RAB44, RABAC1, RAC3, RAD52, RALGAPA1, RALGDS, RARA, RASAL2, RASEF, RASGEF1A, RASSF3, RASSF5, RBBP9, RBM25, RBM39, RDM1, RETREG1, RFFL, RGCC, RGS1, RGS19, RHOF, RHOH, RHOT1, RHPN2,
RIC8A, RIMS3, RLIM, RMND5B, RNASE2, RNF11, RNF144B, RNF157, RNF167, RNF180, RNF187, RNF19A, RNF2, RNF216, ROCK2, RORA, RORC, RPL10, RPS6KA5, RSRC2, RUSC1, S100A1, SARAF, SCAI, SCARB2,
SCART1, SCEL, SCP2, SCRT2, SCYL2, SEMA3E, SENP2, SERTAD2, SFXN3, SGK1, SGMS2, SGSM2, SH3BGRL, SH3BGRL2, SHC3, SHFL, SHISA7, SIAH1, SIRPA, SKI, SLC12A6, SLC1A2, SLC1A3, SLC25A36, SLC29A1,
SLC2A8, SLC35B3, SLC35H1, SLC36A4, SLC39A2, SLC39A5, SLC49A4, SLC5A6, SLC66A2, SLC68A1, SLC6A6, SLC71A2, SLC9A4, SLC9A7, SMAD1, SMARCC2, SMC2, SMYD3, SNAP47, SNN, SNRK, SNX10, SNX24, SOBP, SORBS1,
SORBS3, SORT1, SPECC1, SPINT2, SPIRE1, SPNS1, SPRED2, SPRY1, SPTLC2, SSH2, SSRP1, ST6GALNAC2, ST7L, STAC, STAG2, STOM, STX3, STX7, SULT2B1, SUN1, SUN2, SUZ12, SYNE1, SYNE2, SYPL1,
TAF1B, TAF1D, TAF3, TAFA5, TAOK1, TAPT1, TBC1D15, TBC1D30, TBKBP1, TC2N, TCAF1, TCF7L2, TCP11L2, TECPR1, TENT4B, TEX101, TGFBR2, THBS3, TJP2, TK2, TLE3, TLK1, TLR5, TM7SF3, TMBIM1,
TMEM109, TMEM156, TMEM216, TMEM245, TMEM263, TMEM273, TMEM63B, TMEM64, TMOD3, TMTC3, TNFAIP2, TOMM34, TOR1AIP2, TP53I13, TPRG1L, TRMT112, TRPV2, TSEN15, TTC33, TTC39B, TTC7B, TUSC3, TUT7, TXNIP, UBALD2,
UBAP1, UBASH3B, UBQLN1, UBR1, UNC13A, UNKL, UQCC3, USP49, VIPR2, VKORC1L1, VOPP1, VPS54, VSTM2A, WDR11, WDR43, WDR47, XBP1, XPR1, XRCC5, XTBD1, XYLB, YES1, ZBTB14, ZBTB4, ZFAND2A,
ZHX2, ZHX3, ZMAT4, ZMPSTE24, ZNF205, ZNF221, ZNF292, ZNF3, ZNF318, ZNF358, ZNF496, ZNF503, ZNF532, ZNHIT6, ZNRF1, ZRANB3, ZSCAN26, ZXDC

Decreased expression (788):
IRF4 GPR108 TMED3 DSE RAB38 MINDY3 IL31RA ZMYND15 KCNK6 CIITA MYH3 SAMHD1 CYB561D2 CD86 STAC2 NBEAL2 SOCS6 MYDGF SC5D SGPP1 C1RL ARID5A EBP BID RPN2
SLC26A11 SLC39A7 NAV1 CDS1 HAMP MGAT2 NSMAF ADAP2 FGD2 TMEM164 CBLN1 TBXAS1 SLC2A6 GAPT AWAT1 HLA-DMA TRAF1 CHD9 MRPL54 P4HB NECAP2 SPHK1 CYRIA CBFA2T3 ACSS2
HERC6 UNC93B1 HNMT STEAP3 UBE2N BCL2 ABCA9 CXCL16 P2RY6 SLC49A3 CD72 TMEM237 TENT5A ALDH1B1 KLRK1 ATP5PD MCOLN2 SLAMF6 SLC31A1 ERRFI1 BATF3 WARS1 NUP93 MATK IGF1
NCKAP1L LPXN MMP14 SH3BGRL3 TCIRG1 SORL1 MAFB SCCPDH METTL27 NT5DC2 TXNDC16 NAGS EVI2A GLRX PCYOX1L LACC1 SLC25A13 CASKIN2 CAPSL ZFHX3 SEC11C ACOT11 LAMP2 C1QA PHYHD1
STXBP6 JAK2 TPCN2 PSAP ROGDI TMEM101 LTBR RPS6KA4 ASB11 LBR ACP5 EDEM2 VCAM1 FCGR1A KMO RBFA COL8A1 SPON1 SEC63 DOLPP1 ZNF467 AP2M1 AHCYL2 YIPF1 LRRC32
ATP2A3 NEK7 ERP44 NTRK1 TEX9 DLGAP4 ARMCX3 IL6ST FUT8 PXYLP1 ETV3 ANKRD66 MED11 BMP2K NUDCD2 ADAM8 AIF1 PLBD1 PLEKHA3 UTRN SEC14L1 PSD3 TARBP2 MTHFD2 RERE
BLNK SYNGR2 JARID2 F10 UBE2R2 GAS7 ARL5C SDHD MTOR HBEGF FLOT1 ATP2A2 FCRL2 EMILIN1 ATAD2B PEA15 ADAMTS14 SLC4A7 SLAMF7 GDF3 PLA2G2E ERP29 GALK2 SMURF1 RUNX3
FN1 RBPJL ELK3 CYP51A1 HK3 NDUFA13 CFH DNAJC3 SLC25A3 PDIA4 DMKN FES INPP5A LMF1 POLR2I ITGB7 PF4 SNX18 HRH2 CMTM6 RNASET2 SOCS1 EMP3 PLEKHF2 PRKCB
CEACAM19 ST18 ITGA4 PLXND1 GNAT2 NFIC AP2A2 ARHGAP17 CALHM2 ITM2C ADGRG6 MS4A7 TRABD DMAC1 USP12 TRAF5 TDG PSMA7 BCL2L11 SLC25A35 TBC1D8 NDUFA1 BET1 OXR1 ECHS1
SLC41A2 NXN PDGFA SOCS3 PHLPP1 ATP8B2 PFKP SEMA4D IFNAR1 VENTX IAH1 CSF3R SBNO2 PTAFR BIN1 KIAA0930 FAM20C PMEPA1 PTPRA TMEM37 EXTL3 GPR65 ANKH PHLDB1 PSMB10
TMEM160 IRAK4 CYSLTR1 SPPL2A LMAN2 GATM DNAJB14 GPC1 CALR HSPA5 TIPE1 GNG12 DHCR24 RNF19B RFC2 PRRG2 AZIN2 ADHFE1 TSPO2 APOBEC1 LGMN BST2 CHST14 CD74 KYNU
ACO2 RWDD2B MAGED2 ST3GAL4 PTP4A3 MARCKS SDHA ABLIM1 SOCS2 CSF1R AK2 DBNL CREB3L3 HSPA4 PIP5K1C GPR35 CXCL9 TNFAIP8 SYT11 SDC4 LGI4 IRF5 XDH CHN2 DDOST
TLDC2 CTSC ENDOD1 NDST1 CARD19 TXNDC11 LRRC42 RGS18 NDUFB9 GPX1 ALAS1 RASGRP1 SRGN HP MRPL36 POMP SLC30A4 PPFIA4 SSR4 STT3A PLEKHO1 MRAS PTPRE UQCRQ TIFAB
KCNN4 MTHFR CCL2 NUCB1 LPCAT1 COX5B SSR2 FYB1 TNIP3 VEGFA SNX22 RAB11FIP4 RNF149 NUDT7 YIPF5 BCL3 NTN4 HK2 FCRLB F7 PGAM1 SLC48A1 PRKX LBH TMEM243
GM2A CORO7 MCUB KCNK13 OTULIN DDX39A TNS4 CTSH SLC11A1 KITLG SRPRA RAB43 SLC26A1 ACTR3 TANC2 RRBP1 FADS3 VDAC3 APOE SLC29A3 PPP1R12C PECAM1 PRKAR1B CST7 VHL
C1orf226 HMGCR GPR31 DCK LPAR6 ITPR1 BICDL2 ANXA4 ECM1 AGPAT5 SLC66A1 ALDH1A2 ISG20 CISD2 ADSS1 ADGRE5 CHCHD10 HPSE CCL24 IKBKE UNC13D PPIB TSPAN3 LDHB HEXB
BLOC1S6 SEC24D CKB ARPC1B TUBB2A SLC45A4 MOSPD3 ZCCHC24 SDF2L1 AMPD2 COPE TIMP2 HDAC9 TARM1 C1QC ETHE1 CTSS CD40 ICAM1 CDC42SE2 TIMP1 ESYT1 PLEKHG2 DPP4 ARAP1
WDFY2 WSCD2 TRPC4 OXCT1 SESTD1 DNAJB11 PEX26 TIAM1 PRR5 COPZ1 UST NPC2 TLR1 IL11RA CCR2 LEFTY2 VMP1 SPCS2 CLCN5 LIMS1 TARS1 TIMM44 SSBP4 FADS1 PDLIM4
SSR1 C3AR1 HSPA1L FLNB TAOK3 NT5C ARRB1 PGAP2 CSE1L ATF6 PPM1M PDCD1LG2 ERG28 PLEKHO2 PACSIN2 HPS5 MAP4K1 COXFA4L3 LGI3 BAIAP2 DNAJB5 ANXA6 CCR1 TNIP2 FKBP2
CEMIP2 COX8A PAK1 WDR26 DHX38 NLRC5 SLC4A8 LIPE SURF4 NCF4 CAPZB LIMK1 CPNE2 ARHGAP10 PLA2G7 DDIT3 OSTN MBNL2 SSR3 TXNDC5 AP1B1 DOT1L SLC16A1 ALDH1L1 GMPPB
CLPTM1L TOMM40L SERPINF1 ASAP2 PDE7B GABBR2 TREML2 PLK2 PSMD14 UQCC5 PDGFB LRRC8C ATP5PB IL1R1 MAN2B1 CDK5RAP3 LAT2 PIP4P1 RGS10 CRAT MAGT1 USO1 ASNS PDIA3 EFHD2
TMED2 ALG2 C1QB RASSF2 CLEC7A TSPAN17 AQP3 TENT5C FBXO4 TMEM176A ARHGEF37 ANXA3 ZNF385A BIRC2 ARHGAP15 MED13L ADAM15 RTTN INTS9 REST DERL2 TMCC2 TIFA FYN HLA-DMB
CCDC69 CTSZ TTC13 GPX7 PI4KA SNX8 HK1 NDUFC1 CSRP2 ITGA1 OCSTAMP TRAM1 TLE5 GPR183 PDP1 MPV17L2 PTGIR S100A4 PSMB9 TEP1 KCTD12 IL36R LHPP CD300LG NKX3-1
MAP2K6 CATSPERH MYO1E CELSR3 PTPRS RTN1 MTMR4 SLC36A2 BAG3 HTR7 MDM2 HTRA1 CAPZA2 CEND1 ASS1 UBL3 PGK1 PDHA1 STX2 CYC1 CTDNEP1 OLFM1 ZSWIM4 CD52 FBXO33
CNN2 TUBA1A HIBADH ARHGEF10L NDUFB8 DCLRE1C MBOAT1 ATP6AP2 APOBEC3H MS4A4A PIK3R2 RPN1 ATP5PO FGL2 C1orf21 SUSD3 ZFP36L1 DNASE1L3 METRNL KIF1A TRIB3 SLC35B1 MICOS10 ITSN1 EMILIN2
HFE PLEKHF1 TREX1 TSPO ADGRG3 IL21R SLC11A2 ARL4C GOT1 NCBP2AS2 MMP12 IL20RB GPR132 RRP12 LTB4R SIGIRR DOK2 S100A6 ABI2 ACER3 VPS9D1 RAB3IL1 B4GALT6 FAM20B COMTD1
RIPK3 IFI30 PDIA6 DAGLB AOAH PALM ADAMTSL5 MX1 ISG15 TMEM176B DOK1 RNASE4 NDUFB6 MANF TPCN1 MACROH2A1 MFHAS1 LY86 CAMK1D SMIM20 PPARGC1B SLAMF8 RASA4 PCK2 ZNF516
COPB2 PTPRO SH3KBP1 SDHC IRF2 SIGMAR1 SESN1 STING1 CCDC50 OAT CX3CR1 PRPS1 SCPEP1 HSP90B1 IBTK SUB1 TMEM50B GPR153 CYP27A1 NRG1 ST6GALNAC4 NFKB2 GPT2 CD300LB BCAT2
PTPN18 CRELD2 TTC9C CPM STAB1 CYCS HAUS8 SMAP2 SGSH GRIA3 ETV6 ATOX1 FNDC7 TAPBP UBE2F TRPS1 DNPEP HLA-DQA1 BLVRB NDC1 PROCR CRIP1 IL2RG MMEL1 NINJ1
CYBA NRROS TAP1 PDXK PRKCD CSTB TMEM119 NANS FERMT3 TNFRSF14 MAN1A1 LRRC25 CANX SLC26A2 PSMB8 SKAP2 CMKLR1 CEP295NL ABCB8 PIGZ ATP5PF CASP6 DCSTAMP AHR SLC12A9
DNAJC25 SLC33A1 CACNA1D ATP1A3 LAP3 ABCB1 JAK1 TGFBI SEC61B RCSD1 PRDX2 PTPRJ NPTN TBC1D1 SDHB C1orf54 MCF2L PRDX4 TBC1D16 ANKRD55 ACVRL1 IVD TNS3 IGFBP6 FRMD4B
RANBP3L ARHGAP4 HOPX PIGA ST8SIA1 ATP6V0A2 SEC61A1 PSME4 RP2 NREP MEFV AQP9 HMBS
